Organism: Homo sapiens
Source: Harmonizome dataset LINCS L1000 CMAP Signatures of Differentially Expressed Genes for Small Molecules
Set type: small molecule perturbation
Association: gene-small molecule associations by differential expression of gene following small molecule perturbation
Measurement: gene expression by L1000 assay

Increased expression (103):
1060P11.3, ISCU, DHCR24, MUC1, VAT1, MAPKAPK3, NPC1, MYO6, WDTC1, CMAHP, MVP, ADCY9, H2BC5, H2BC12, WDR45, HDAC6, F13A1, GLRX, FOXO4, MACF1, MAB21L2, CTSC, LCN2, RB1CC1, ABHD4,
H2BC6, ARL6IP5, RAP1GAP, NPC2, ALDH2, CAPN1, STC1, FXYD2, USP22, ME1, CST1, TPP1, GMPR2, SQSTM1, TMT1A, IDS, SC5D, SYBU, RGS5, IFITM2, TSC22D3, PAIP1, ROBO1, HTATIP2, HLA-B,
TFPI, MAOA, LRP10, H2BC7, POLD4, H2BC12L, AGR2, TIPARP, H1-0, H2AC6, H2BC21, PAPSS2, SQLE, CLU, LTA4H, GPX3, SERPINA1, AOPEP, GPATCH8, NEU1, CCDC92, PGD, P4HTM, HMOX1, IFITM1,
DYNLT3, SCNN1A, NRP1, NSDHL, FGF13, PLAAT3, H3C10, DMTF1, PBXIP1, MSMO1, CPNE3, CYP51A1, HMGCS1, TSC22D1, CD55, LDLR, H1-2, TMX4, ATP9A, TUBA1A, CTSA, OXA1L, SAT1, H2AC25, NEAT1,
CST3, IFITM3, VAMP1

Decreased expression (125):
AGPAT5, ASF1B, ATAD2, BCHE, BPHL, CALM1, CCDC86, CCL2, CCNA2, CCNF, CDC42, CDC45, CDC6, CDK1, CDK2, CENPU, CHEK1, COL3A1, COL5A1, COL6A2, CSE1L, CXCL14, DHFR, DNAJC9, DONSON,
DSCC1, DTL, EIF5, EMX2, EXO1, EZH2, FABP1, FABP5, FANCG, FANCI, FEN1, FGFR3, GALNT3, GGH, GINS1, GINS2, GPM6B, H2AZ1, HELLS, HILPDA, HLA-DQB1, HMGB2, HMGCS2, HOPX, HOXB7,
HPGD, HSPD1, ID1, IGF2BP3, IGFBP3, IGLL1, JCHAIN, KIF18B, LAPTM4B, LOC100505650, LUM, MAD2L1, MARCKS, MATN2, MCM10, MCM2, MCM3, MCM4, MCM5, MCM6, MELK, MT1M, MTERF3, MYCBP, NCAPG2,
NKX3-1, ORC1, ORC6, PBK, PCLAF, PCNA, PDLIM1, PLOD2, POLE2, PPIC, PRAME, PRC1, PSPH, PTPRZ1, RAD51, RAD51AP1, RAD54B, RANBP1, RFC2, RFC3, RFC4, RFC5, RGS2, RHOBTB3, RRM1,
RRM2, SEPTIN11, SHCBP1, SLBP, SLC16A1, SLC27A2, SLC2A5, SLC43A3, SLC75A1, SMC2, SMC4, SPARC, SULF1, SUV39H1, TEX30, TFDP1, TFRC, TIPIN, TK1, TOP2A, TRIP13, TUBB2A, TYMS, USP1, ZWINT

Gene set: BRD-A13021932_BMS509744_HCC515_24_h_10_um
